Gene set: Peretinoin_A-427
Species: Homo sapiens
Database: Harmonizome dataset Tahoe Therapeutics Tahoe 100M Perturbation Atlas
Description: Peretinoin perturbation in A-427 cell line (Tahoe Therapeutics)
Set type: drug perturbation
Association: gene-drug perturbation associations by differential expression of gene following drug perturbation
Measurement: gene expression by RNA-seq

Increased expression (100):
AREG, SERPINB2, UAP1, ANXA1, HSP90AB1, YBX3, CLDN1, PLK2, TRIO, ERRFI1, ACTG1, EZR, CSNK1A1, RPL3, TXNRD1, CPNE1, RPS3, SLC38A2, TPM3, SMURF2, PABPC1, SLC2A3, HSPA8, EIF4G1, CCN2,
DDX5, BIRC3, MYH9, HNRNPA1, DST, IGF2BP2, FXR1, PPP1R15A, BNIP3L, RTN4, FMNL2, EDN1, SPAG9, CCNL1, MYL6, EEF2, PARD6B, AKAP12, TSC22D2, RPS15A, MAP1LC3B, UBC, CALD1, HNRNPA2B1, HIVEP2,
RAB1A, TFPI, SPTBN1, RAB6A, DSPP, RPL35, NONO, TNIP1, HSPA9, TEAD1, HNRNPH1, GIGYF2, SRGAP1, ZCCHC7, ATF3, VEZT, SRRM2, APLP2, ADAM17, CLPTM1L, DYNC1H1, RPS12, EIF4A2, NOLC1, WDR26,
SFTPA2, RPS27, HDGF, PCBP2, HNRNPH3, TM4SF1, SAMD4A, MSN, NPM1, XPOT, ITSN2, PICALM, NCOR2, DDB1, TBK1, TES, MTHFD2, SET, EPRS1, DNAJC5, HSPA4, SESN2, DDX56, PPP1CB, FKBP4

Decreased expression (100):
SEMA3A, PDE4D, VIM, ROBO2, GAPDH, HMGA2, NLGN1, SCD, YAP1, ZBTB20, PCDH7, EHBP1, MMP12, NHSL1, NEBL, TAS2R14, RPL35A, ZNF804A, CCND1, ANKRD12, ALDH1A1, CUBN, FTL, DCBLD2, CDH12,
MTAP, RRM2, PTMA, EDARADD, USP34, IFIH1, SMCHD1, SMYD3, RPL23, PDGFC, VTI1A, NR5A2, STARD4, RIMS2, DPYD, RABGAP1L, GCG, PEG10, RPLP1, KPNB1, GNB1, PITPNC1, DLC1, ERBB4, ANKRD28,
SYT1, RERE, WWOX, CMIP, TENM3, TPT1, CRIM1, TBL1XR1, ASH1L, TMEM123, RTN3, MSRB3, R3HDM2, ERC1, MYL12B, ROCK2, ADIPOR2, ATP5F1B, SEMA3C, CNRIP1, BPTF, RPS24, KLF6, NEGR1, TMEM41B,
WDPCP, RANBP17, MED13L, BCHE, CDK6, EIF4G3, AGAP1, NR2F1, ZNF638, ADGRG6, GNAS, ASPH, TBC1D32, KHDRBS1, LRRTM4, RPS21, NFE2L2, BABAM2, KRR1, ERBIN, PCLO, NCOA1, VCL, ATAD2, FAF1
